# MCF7 CEDIRANIB 10NM 24H

Organism: Homo sapiens
Source: Enrichr library Sciplex Drug Perturbation Signatures 2025
Set type: genes differentially expressed after treatment with a drug or compound
Resource: https://jaspar.elixir.no/

Up-regulated or higher (499):
SLC7A2, PSMG2, THSD4, UGDH, COX4I1, SIPA1L2, GLCCI1, PABPC1, NELFCD, TOM1L2, ATF7IP2, AAGAB, CAPNS1, URB1, TMEM120B, SIPA1L3, NBEAL1, RACK1, CBX5, FKBP4, GSE1, LPP, FUT8, CANX, KLF12,
RPS29, CDK8, KDM5A, SPG11, PAAF1, MAN2A1, INO80D, XIAP, HELZ, BLTP2, ZNF789, LARP1, DOCK5, OTUD7B, KIF21A, WWC1, LDHA, SMARCD1, FAM234A, RAB30, INVS, PSMA7, REPS1, RABL6, LMAN2L,
ECI1, STXBP5, DIP2A, PROC, RPL5, ZNF609, FBXO11, RPN1, ARL6IP1, ASXL2, MRPL13, FRMD8, LCOR, SPTLC2, SYTL2, DNAAF5, RHPN2, INTS14, ZNHIT1, FIGN, BPTF, NKAIN1, HMGB1, FGF13, UBE2I,
MARVELD3, KMT2E, POC1B, COG7, CHURC1-FNTB, RBL1, DSCAM, TOPBP1, RALGPS2, RBM10, SPAST, PPP6R3, FAM20B, HSP90B1, PEDS1, LPIN2, RAB3D, UBA6, ORMDL2, ADAMTS19, REST, PSME4, ZFC3H1, VPS13D, CHCHD2,
RPLP0, CENPE, BAZ2B, VPS45, EMP2, NPLOC4, CD24, ABHD3, GOLGA8B, GLRA3, WWC3, ATP8B1, ARMC9, PAN3, RPL4, SETX, ZFP36L2, TMEM178B, NIPBL, VPS72, RPS6KB1, PLEKHA5, TFDP2, COBL, MAP2K5,
ADCY9, MED12L, KCND3, TFAP2C, VEZT, CERS4, CCDC170, RBM6, MBTPS1, NHERF1, HADHB, ADARB1, PRRC2C, CNPY2, ST3GAL1, JMJD1C, ZNF254, UVRAG, MROH1, SLCO3A1, DAZAP2, LDLRAD3, TSC22D2, SRBD1, TMEM64,
MAP3K1, MB21D2, AGAP1, PTBP1, ZNF217, PRC1, CD63, RPL29, PLOD2, TBC1D16, RPSA, DGKD, ARHGAP5, ERBB4, DNAH14, IBTK, ERBIN, TUBD1, AMZ1, SPCS1, SACK1B, WNK1, RNF115, VANGL1, ZRANB3,
TRIR, MYO10, HS6ST3, GABPB1, RNF216, YWHAZ, RNF130, RRP15, IGSF1, RPS7, TRIM66, PDZRN3, SERF2, PDIA6, FAF1, CEACAM6, PPP6R2, PLCB4, MYO9A, ZNF251, POFUT3, ZNRF1, PTPRG, XBP1, IREB2,
SLC7A6, TSEN54, RERE, CHST15, FXYD3, EPB41L5, FAM217B, TC2N, EXOC4, SEC11A, ASPM, KIF11, EPS15L1, CACNA1D, SURF4, TRPC4AP, HYCC2, SFXN2, ZFHX3, ABL2, SARS2, SEC63, METRN, MAN1A1, KIF4A,
MTHFD1L, SMARCA4, SLC9A2, GRHL2, CCT5, PDCD6IP, TRIM11, FBXO34, PALS1, SMIM14, ZZEF1, NR2F2, RALGPS1, TOM1L1, RNASE1, ASAP2, JAK1, OSBPL10, FAT1, EIF4G1, CLDN3, KDELR1, RMND5B, NLN, ATP1B1,
H1-10, SLC11A2, MAGI3, OGA, COL12A1, KRT19, NCKAP1, RPL21, ESYT2, ERGIC1, SPATS2L, MTDH, SIDT1, TPRN, GTF2F2, CXXC5, DDB1, CPEB3, TMSB10, ZNF43, TECPR2, BAZ2A, PRR11, FNBP4, ITPK1,
ABAT, DUSP16, DOCK6, MAPT, WDR73, RCAN2, CMYA5, STARD7, SNX14, RABEP1, ZSWIM6, CNOT2, TMCC1, RPL8, CUEDC1, DDI2, SEPTIN9, JPT2, KDM4B, WIPF1, RPS3, CYB561, FAU, GAPDH, LPCAT1,
CADPS2, YWHAB, PTPRE, SH3D19, CMIP, XRCC5, LRRFIP2, RPS19, GAN, EIF4B, RAB3GAP1, WWOX, SCAMP2, APP, EXOC2, DPF2, QSER1, NCAM2, COMMD1, DCDC2, ECE1, MAN1A2, LOC112694756, TUBGCP2, SET,
SHANK2, AKAP13, HRNR, RPS17, TMEM33, LIMS1, IARS1, PARK7, GK5, DPP7, SLC25A24, GPC6, ZNF652, RABGAP1L, RNF169, TTC27, ATP13A3, RHOA, TSPAN31, HDLBP, RUFY1, ZFAND3, STAT1, ENOX2, NDUFA2,
TAF1, CTBP2, CENPF, PRKDC, TAOK1, INPP4B, EPHA4, SELENOI, PANK3, DARS2, CDC42SE2, WWTR1, EIF3B, SFMBT2, TPI1, SAP130, PTPN13, DCAF7, SMAD3, CHD9, DBF4, MAP3K13, PTPRJ, APRT, BLTP3A,
GALNT15, RPL19, DHX29, DNAJB6, NRF1, GNB1, ESR1, GREB1, PTPRK, EXOC6, RPS6, CSDE1, DCBLD2, ARID2, TBX2, MAST4, MMAB, CYBA, ZNF710, KANSL1, STC2, B4GALT1, CTSD, RPS8, MIDEAS,
TEAD1, RBM25, RPL15, PLCB1, RPL10A, KAT6B, SLC24A3, PIGT, PILRB, MGA, ATXN7, BSG, NSD1, CDK12, RBPMS, MARK2, ZNF611, MRPL30, AP1S3, BABAM2, PSMA5, TBC1D1, HSPD1, NAV1, SERPINA2,
PIR, SORT1, RPL35A, RBM47, ATP9A, TRIM24, CLTC, EIF3H, PUM1, KHSRP, AP1S1, XRN1, ZKSCAN1, PLP2, EYA3, UBE4A, ATP6V1G1, EIF4G3, FUCA2, AK3, BCL2L1, ITSN1, TYSND1, UBR5, TRIM37,
PIK3CB, ZCCHC7, PHACTR4, SELENOF, EEF2, DENR, GINM1, GTF2IRD2B, ENO1, CLOCK, PRKD2, MYL12B, GPHRA, TUBB, PDIA3, CHTOP, MREG, COL4A5, ADNP, IPO7, NPAS3, TOB1, MPP2, EEA1, P4HB,
BRCA2, SVIL, EIF2S3, CD151, MEIS1, RUFY2, NPC1, INPP5A, NFIB, PTMA, RANBP17, RDX, BCL2L13, EEF1D, RBM3, ZDHHC17, BDP1, NUCKS1, MSI2, TMTC2, AK1, TMEM127, RAB11FIP1, NUSAP1

Down-regulated or lower (497):
AACS, ABCA12, ABCC5, ABI1, ABI2, ACOD1, ACSL3, ACTN1, AHNAK, AKAP8L, ANKIB1, ANKRD11, ANKS1B, ANO10, APPBP2, APTX, AREG, ARFGEF2, ARHGAP12, ARHGAP35, ARHGEF12, ARL15, ASCC3, ASF1B, ATAD2,
ATAD2B, ATG7, ATOX1, ATP9B, ATRNL1, AVL9, BCAS1, BCL2, BICDL1, BLTP1, BMP7, BMPR2, BRIP1, BST2, BTBD7, BTBD9, C2CD5, CACNA1C, CACNG4, CAMKMT, CAPZA1, CAPZB, CARHSP1, CAV1, CBL,
CBX4, CCDC191, CCDC91, CCND1, CCSER1, CCT3, CDC27, CDC42BPB, CDC5L, CDCA4, CDK6, CENPN, CENPP, CHD4, CHD6, CKAP2, CKAP4, CLASP2, CLINT1, CLSTN2, CMSS1, CMTM6, COG5, COX6A1, COX6C,
CPA6, CPSF2, CRTC3, CRYBG1, CSNK1A1, CSRP1, CTDSPL2, CUTA, CXCL12, CYREN, D2HGDH, DAAM1, DCP1A, DDX27, DHCR7, DIAPH1, DIAPH2, DLGAP3, DNAJA1, DNAJC1, DNAJC22, DNASE1L1, DPH6, DPY30, DROSHA,
DSPP, DST, DSTYK, E2F3, EDF1, EHMT1, EIF2AK2, EIF3A, ELOVL2, ELP2, ENOSF1, EPC1, EPN1, EPRS1, ERO1A, ERP44, ETF1, EWSR1, EXT1, EZR, FAM193B, FANCC, FANCI, FBXL18, FERMT2,
FHIT, FKBP8, FLNA, FLNB, FMN1, FOXO1, FOXP1, FRMD5, FUBP1, FUS, GATA3, GEMIN5, GFRA1, GGA3, GGCX, GIPC1, GLE1, GLRX3, GNB5, GNPDA1, GOLPH3, GPATCH8, GPBP1, GPR107, GRB2,
GRN, GSTCD, GTF2A1, GTF2I, GTF3C4, H2AZ1, H3-3B, HADHA, HEATR6, HELZ2, HIP1, HIVEP3, HLTF, HM13, HNRNPD, HNRNPF, HNRNPU, HSDL2, HSPB1, HUWE1, IDI1, IFI27, IFI6, IFITM3, IGF1R,
IMMP2L, INTS2, IQANK1, IQCB1, IQCN, IRF2BPL, IRS2, ISG15, ITCH, ITGAV, ITGB1, ITPKC, ITSN2, JUND, KAZN, KDM2B, KDM4C, KDM5B, KLF3, KMT2A, KRT18, KRT8, KRTAP11-1, KYNU, LAPTM4A,
LDLR, LGALS3BP, LLGL2, LNPEP, LONP2, LRMDA, LRP10, LTN1, LURAP1L, LYPD6B, LYPLA1, MACROD2, MAD1L1, MAGED2, MAP3K3, MAP4K4, MAPK14, MAPK1IP1L, MARCHF6, MARK3, MASTL, MCCC1, MECP2, MED13L, MEF2A,
MFSD12, MGMT, MGRN1, MKI67, MORC2, MPHOSPH8, MRM2, MRPL41, MRPS25, MTHFD1, MTMR3, MUSK, MYADM, MYH9, MYO19, MYO1D, MYO1E, MYO5C, MYOF, MZT2B, NBPF10, NCOR2, NDUFAF6, NDUFS1, NEBL,
NHS, NHSL1, NIPAL2, NMD3, NOL11, NOP56, NRCAM, NRG3, NRIP1, NRP1, NSMCE2, NT5DC1, NTN1, NUB1, NUCB2, NUP205, NUP214, OLA1, OSGIN2, PA2G4, PACS1, PAFAH1B1, PALLD, PARD3, PARD3B,
PARD6B, PARP6, PAWR, PBLD, PBX1, PBX3, PCBP3, PCNT, PGM2L1, PGRMC2, PHACTR2, PIAS1, PIGL, PIP4K2A, PITPNB, PKP4, PLEKHH2, PLXDC2, PLXNA4, PMEPA1, PMS1, POLA2, POLD3, POLDIP3, POLH,
POLR2A, POTEF, PPCDC, PPDPF, PPFIA1, PPL, PPM1D, PPM1G, PPP1R12B, PPP2R2D, PPP2R3C, PPP2R5E, PPP4R1, PPP4R3A, PRAG1, PRCC, PRICKLE2, PRKCA, PRLR, PRRT3, PRTG, PSMD4, PSPC1, PTBP2, PTGES2,
PTMS, PTPN4, R3HDM2, RAB10, RAB11FIP3, RAB27A, RAB2A, RAB7A, RAD23B, RAD51B, RAP1B, RASA2, RBBP7, RBM14-RBM4, RBM15, REV3L, RFX3, RFX7, RGS12, RHEB, RNASE12, RNASE3, RNF19A, RPLP1, RPRD1A,
RPS18, RPS24, RSRC1, RSRP1, RTN4, RUNX1, S100A10, S100A11, S100A14, SATB2, SCD, SCUBE2, SCYL2, SDK1, SEC13, SEMA3C, SERGEF, SERINC5, SERPINA3, SERPINH1, SF3B1, SF3B4, SFI1, SGCG, SHARPIN,
SHISA5, SIK3, SIRT2, SLC12A2, SLC1A5, SLC20A2, SLC23A1, SLC25A25, SLC25A36, SLC27A4, SLC30A9, SLC38A1, SLC38A2, SLC39A6, SLC43A2, SLC44A2, SLC4A7, SLC6A4, SLC9A1, SMARCC1, SMYD3, SND1, SNRNP70, SOS1, SPATS2,
SPIDR, SPIRE2, SPOPL, SPPL3, SPTBN2, SREBF2, SRGAP1, SRPK1, ST3GAL3, STARD3, STAT6, STIM2, STK24, STRBP, STRN3, SUB1, SULF2, SUPT6H, SYT12, TACC1, TACC3, TAF1B, TAOK3, TAPBP, TASOR2,
TBC1D12, TBCE, TCF25, TCF3, TCF7L2, TENT2, TFF1, TGFB2, THBS1, TINCR, TLK2, TMEM65, TMOD3, TMTC3, TMX1, TNPO1, TNRC6B, TOP3A, TPBG, TPM1, TPM4, TPR, TRAPPC12, TRAPPC9, TRIM56,
TRPM7, TRPS1, TSC1, TSTD1, TTC7A, TTL, TUBGCP4, TUG1, TXNIP, UBB, UBC, UBE2D2, UBE2Z, UBE3C, UBL3, UBR4, UBTD2, UBTF, UNK, USP37, USP54, UTP20, VAV3, VCL, VMP1,
VPS13C, VWA8, WAC, WASHC5, WDR4, WDR59, WEE1, XPC, XPO1, XRN2, XYLT1, YAP1, YME1L1, ZBTB35, ZBTB4, ZC3H18, ZC3HAV1, ZNF146, ZNF292, ZNF398, ZNF638, ZNRF2
